Organism: Homo sapiens
Source: Enrichr library LINCS L1000 Chem Pert Consensus Sigs
Set type: genes differentially expressed after treatment with a drug or compound
Resource: https://maayanlab.cloud/sigcom-lincs/#/Download

Up-regulated or higher (242):
ABCC4 ABCG1 ACKR3 ADI1 AIDA AKR1C3 ALOX5 AMIGO2 ANAPC13 ANKRD49 AP1M2 APEX1 APOBEC3B AQP3 ARHGAP45 ARNT2 ATP2A3 AXL BAD BAG2 BCHE BCL11B BIRC3 BMI1 BPHL
CA2 CAV1 CAV2 CCDC86 CCL2 CCL20 CCL5 CCNB1IP1 CCNB2 CCNE2 CCR7 CD163 CD2 CD3D CDC20 CDC42 CDC45 CDCP1 CEP55 CEP68 CHMP4A CLGN CNPY3 COL15A1 COL1A2
COL4A5 COL6A2 COL7A1 COMMD3 CPM CRKL CSRP1 CTSZ CXCL10 CXCL11 CXCL5 CXCL9 CYBA DBN1 DDX50 DEGS1 DNAJC12 EHHADH EPB41L4B EPS8 ESD EVI2A EXOSC4 FABP1 FABP6
FAM13A FANCI FASTKD3 FBXO28 FHIT FOLR1 FTH1 G0S2 GNA11 GRB14 GRIA2 GRWD1 HBB HDGF HHEX HNRNPH3 HOXB7 HTATIP2 IARS2 IGFBP1 IL27RA IL32 IL7R IPO13 IRS1
ISG15 ITGA6 ITGB1 ITPRID2 JUNB KIF20A KIF4A KLF11 KLRB1 KMO KYNU LARP4 LBH LEF1 LIMCH1 LSG1 LSM5 LTB MAGEA1 MAGEA12 MAGEA3 MAGEA6 MAGEB2 MAOA MAOB
MDK MMP12 MMP9 MOCOS MRPS16 MT1F MT1G MT1H MT1HL1 MT1M MT1X MTRR MYO1D NAT1 NAV2 NEK2 NELL2 NGRN NINJ1 NMU NT5E NUP37 NUP62CL NVL OARD1
ODC1 OSTM1 PAK2 PARP12 PBLD PDE10A PDGFC PDSS1 PFDN2 PFKP PIGB PIP4K2A PLAAT4 PLOD2 PLPPR1 PLSCR3 POLG2 PON3 POSTN PPOX PPP1R14B PRAME PRKACB PRPF4 PTER
PTP4A3 PXN RAB29 RACGAP1 RBM34 RND3 RNF128 RNH1 SAC3D1 SEMA3C SERP1 SETMAR SH3BGRL SHTN1 SLC25A1 SLC25A13 SLC25A14 SLC37A4 SLC38A1 SLC39A14 SLC39A4 SLC3A1 SLC6A8 SNX10 SNX13
SORD SP3 SPON2 ST18 STC1 STEAP1 SVIL TAX1BP3 TDO2 TESK1 TFB2M TFDP2 TGFB1 THAP12 THAP7 TMEM106B TMEM14B TMEM158 TMEM45A TNFRSF21 TP63 TPTE TRAPPC3 TRAPPC4 TWF1
UAP1 UBE2C UCP2 UFD1 USP15 USP3 UTP18 VPS37C VPS51 WASHC4 WTAP XCL1 YME1L1 ZDHHC4 ZIC1 ZMIZ2 ZNF239

Down-regulated or lower (245):
KRT5 HOPX MAFG RGS4 NOTCH2NLA AKR7A2 LRRC17 EPB41L3 OGN AHCYL2 TLR4 CLDN10 DHCR24 PDGFRL SCEL HMOX2 IGLL1 CYBRD1 SPRR3 FAM107A NOTCH2 DZIP1 ABHD4 SPINK2 NOLC1
TACC1 XAF1 GABRP MUC4 CYP1B1 ALDH1A1 MXRA7 PNMA2 VEGFD C1QTNF3 SCGB1A1 BEX1 PDGFD NAGPA SRPX2 CDH2 NPIPB3 PTN TBX2 EPS8L2 DEFB4A ACAA2 PODNL1 GOLGA8H CCN2
CTSD AHNAK2 SIRPA MEOX2 ACTR10 FBXO34 ADGRL2 LDB2 KCTD12 CILP EHD3 PPL AGTR1 GM2A NFATC3 PIEZO2 MSLN EPYC IL17RB LPIN1 PCNA GAPDH FMOD PEG3 JAM2
GAS1 ID4 ELF3 COG7 PBX3 ADRA2A ATP6V1D RNASE1 ABCA8 WT1 CRABP2 NPAS2 NUDT9 BPIFA1 EPS8L1 SWAP70 SLURP1 CRNN MIA IKZF1 CRISP3 THBS1 GAS7 B4GALT5 SFRP4
CXCL2 LCN2 SLC6A14 PGC S100A9 PRSS3 F3 CCDC6 CTSG CNIH1 TM4SF1 ADIRF KAZN NDRG4 PTGIS SYBU PAPSS2 CDKN2A CASP10 SPAG16 AQP1 GASK1B MGLL UGDH ATP8B1
RHOBTB3 GABARAPL1 MYBPC1 CREB3L1 CLPX METTL9 BHLHE41 COLEC12 PRDX1 FKBP1B TGFBR3 CXCL14 RABAC1 UBB SIRT3 EPHX1 CAST CARHSP1 ECM1 CADM1 KLK5 PLAGL1 TCTA AHCYL1 CXCL12
CHL1 EMP1 FABP5 KLK10 RHCG KLK13 LY86 FMO2 LXN GIMAP4 PELI1 SPON1 FN1 MAP3K8 SFTPA2 HSPA6 ZMAT3 ZNF586 USP7 CLU AKR1B10 SRSF5 UGCG SNRNP25 COMP
LGALS3 IRS2 PTPRD JAM3 TLE4 SST CGRRF1 RASSF2 GSTP1 SMARCD3 CRCT1 SRSF1 CHAC1 ELOB SLPI LIF MUC5B GOT2 LIPG TXNL1 SPRY2 GPNMB SCNN1B TACSTD2 CHMP6
FABP4 FBLN5 ITGA7 CEACAM5 GJA1 ZNF587 SLC75A1 AKR7A3 TRIP10 PXDN STOM RHBDF1 XYLT1 CDC42EP4 TALDO1 FAXDC2 AGR2 GABARAPL2 TMPRSS11E MID1 SASH1 RAB5B MUC16 ENPP1 FABP7
MKNK1 CYTL1 CES1 SCNN1A OPN3 LAT2 DAPK1 CD36 FGFR1 AMPH CX3CL1 ZNF264 RAB40B MERTK C7 RAB11FIP1 RECK SLC34A2 EGR2 SPATS2L

Gene list: Thioctic-Acid
